# AD-11-HV98_0.01uM

Organism: Homo sapiens
Source: Harmonizome dataset NIBR DRUG-seq U2OS MoA Box Gene Expression Profiles
Set type: drug perturbation
Association: gene-drug perturbation associations by differential expression of gene following drug perturbation
Measurement: gene expression by RNA-seq

Dose=0.01uM, Balicatib, Cathepsin K Inhibitors targeting CTSK (Novartis, 10201696)

Increased expression (9):
HSPA2 CDC20 NDUFA11 PPY RPS11 GIPC3 MYL2 FAU GSTP1

Decreased expression (50):
ASH2L, PPP1R11, PTP4A2, SIKE1, CMPK1, DDX39A, SLC35D2, STX16, NECAP2, POLD4, ALDH9A1, DHRS2, ANAPC11, TAF15, DYNC1LI1, FAAP100, EIF4G2, PARD6G, GNAI3, NFKBIA, TMEM167B, GTF3C4, ARHGEF1, TAF7, NIPSNAP2,
FRMD5, SNRNP25, COMMD5, EIF5, BRD7, JPT1, CALCOCO2, HRNR, UBAP2, CBFB, RNF11, NFKB1, ORMDL1, RCC1, CANX, CSTF1, ATIC, BCCIP, TBCC, CSE1L, SEC16A, EIF1, SPSB3, YME1L1, SPG21

Link: https://pubchem.ncbi.nlm.nih.gov/compound/10201696
